Organism: Homo sapiens
Source: Harmonizome dataset CMAP Signatures of Differentially Expressed Genes for Small Molecules
Set type: small molecule perturbation
Association: gene-small molecule associations by differential expression of gene following small molecule perturbation
Measurement: gene expression by microarray

Increased expression (99):
ADORA1, AKT3, ALDOB, ARHGAP26, ATF6, ATP2B4, AUTS2, BTF3P11, CAMKV, CARD14, CCT8, CD96, CELA2A, CNGB1, CNR2, COL10A1, CXCL6, DEAF1, DOK5, ELOA2, ELSPBP1, FCGR2C, FLJ42627, FOSB, FXYD5,
GABRA2, GAS7, GH1, GP5, GPR3, GRK4, GSK3A, H1-6, HAAO, HCG4B, HGD, HOXA10, IGLJ3, IL1RN, IL7R, ING1, KCNB1, KCNK10, KDM4B, KRT85, KSR1, LEF1, LRCH4, LRRTM2, LTBP2,
MAPK8IP3, MEAK7, MX1, MYL11, NAALAD2, NAG18, NDUFAF5, NF1, NFATC4, NOX1, NR2F1, OTOR, PAPPA, PAX8, PDE6B, PDE9A, PMCHL1, POFUT1, PTGER2, PTGIS, RBFOX1, RGS12, RHEB, RIMS2, ROBO4,
SGCD, SIPA1, SLC12A4, SLC19A1, SLC1A2, SLC2A3, SNTG1, SPOCK2, SPTBN1, STATH, STMN1, SYNDIG1, TASL, TEF, TIMP3, TRIM68, TRPC3, TRPC4, VHL, ZC3H13, ZDHHC14, ZNF407, ZNF589, ZNF750

Decreased expression (98):
CHST11 EIF2S3 ETAA1 ZNF573 CGA DIXDC1 ACSF2 ALS2CL H2AC18 MTERF4 DNAJC22 GUSBP3 ZNF586 GNAZ RIN2 UBXN6 BBOF1 TRMU GINS4 SLC17A5 POLR2J2 NPIPB3 KLF3 MVP MTCP1
FBRS SLC68A1 PRODH LRRC37A3 LSM14B COPZ2 KYAT1 N4BP3 A4GALT VLDLR ADAM15 SLC25A22 TLR5 NDE1 TARP CCNK TAB1 RAB30 MINDY1 PLXNA3 SLC25A23 ZNF747 SMPDL3B MCC CWF19L1
KREMEN2 KCTD7 DYSF GAMT PLA2G4C ALKBH4 ANKFY1 PATJ CRY2 B4GALNT1 ZNF276 H2AC16 IL17RA CYP4F12 PIM2 ZBTB44 CA5BP1 TUT1 CTNND2 ATP7B EXOC6B SLC8B1 SUZ12P1 VGF GMEB1
TAF4B RPL10L ERCC4 RALGPS2 MBTPS2 SUV39H1 EML4 FLCN VAX2 MRNIP EGFL7 LIME1 TDRD1 SERPINA5 KLF11 RRAGB SH2B3 LRRC20 PLCD1 BAHD1 NIPAL2 SPTBN2 SCAI

Set: cefsulodin-3328
